Gene list: CPC020 VCAP 24H-BRD-K53308430-10.0
Species: Homo sapiens
Database: Enrichr library LINCS L1000 Chem Pert
Set type: genes differentially expressed after treatment with a drug or compound
Resource: https://clue.io/

Up-regulated or higher (255):
AASS, ABCA5, ABCC6, ABR, ACBD3, ACTB, ACVR2B, ADAMTS7, ADAR, ADCK2, ADCYAP1, ADH5, ADRA2A, ADRA2B, AGPAT3, AGPAT4, AHCYL2, AHR, AK2, AKR7A2, ALDH1A3, ALOX5AP, ALPG, AMDHD2, ANGPT2,
ANK1, ANKRA2, ANXA2P1, ANXA2P2, AP3S2, APBB1, APBB2, APEH, APIP, APMAP, APOE, APPBP2, ARHGAP33, ARHGDIA, ARHGEF3, ARTN, ASB4, ASIC2, ASMTL-AS1, ASPN, ATP5MJ, ATP5PF, ATXN2L, AURKA, AVEN,
AVP, B4GALT7, B9D2, BABAM2, BBIP1, BCAP29, BCKDK, BCL10, BHLHE40, BLNK, BLOC1S1, BMP3, BTD, C2, C2CD2L, C5, C5AR2, CA4, CACNA1I, CACNB2, CACNG4, CACNG5, CALB2, CALU, CAMK2B,
CAPN1, CAPN9, CAPRIN1, CARD10, CASKIN2, CBLB, CCDC144A, CCDC91, CCKAR, CCT8, CD47, CD93, CDC14A, CDC14B, CDV3, CELF3, CEP72, CEP85, CFH, CFLAR, CHD5, CHN2, CILP, CLEC16A, CLEC4A,
COPZ2, COX5A, COX7C, CPA2, CRB1, CREB1, CREBBP, CREBZF, CRIM1, CSF2RA, CUL5, DDR2, DEFB1, DHRS12, DHX9, DLGAP2, DLGAP4, DNAH6, DNAJB4, DNAJC6, DPF2, DPM2, DPT, DUT, ECH1,
EHD4, EI24, EIF1AX, ELP3, EMC8, ENPP1, ENTREP3, EOLA1, EPN2, ERG, ESYT1, ETAA1, ETV2, EVI5, EXOG, FGA, FNDC4, FUBP1, GBE1, GCAT, GCLC, GOLGA1, GOLGA2, GPC4, GPRASP3,
GPX1, GRIK1, GRM8, GSTZ1, GTF2E2, H2AX, H2BC8, HAUS5, HBB, HCG4B, HDAC6, HES1, HESX1, HLA-DMA, HLA-DRA, HLF, HOMER2, HOXB8, HUS1, IKBKE, IL17RB, IL1R2, IL4R, IQGAP1, ISYNA1,
ITCH, ITGA5, ITGB5, ITPKC, KAT7, KCNN4, KHDRBS3, KIF3B, KLF3-AS1, KRT10, LDHC, LIMCH1, LOX, MAP2K2, MAP3K11, MEST, MGRN1, MLLT11, MRPL15, MTERF3, MYNN, NARS1, NOP14-AS1, NOX4, NOX5,
NRF1, NRSN2, NRTN, NTRK2, NUBP2, NUP62, OTOF, OTUB1, PATJ, PECR, PGGHG, PIN1P1, PKP3, PLS1, POGLUT2, POLG2, POP4, PPIL2, PPP1R14B, PPP2R5B, PPP2R5C, PPP2R5D, PPP6R1, PTGDR, RASGRP2,
RBM48, RENBP, RETREG2, RNF19A, RNMT, SFI1, SIRT3, SKIC2, SLC25A13, SLCO5A1, SORBS3, SOX11, SPACA9, SPAG7, SRCAP, STIMATE, TBC1D1, TBC1D9, TMCO1, TMEM230, TMEM97, TRAPPC3, TTC23, UBE2J1, UBQLN2,
ULBP1, WASHC3, XK, YKT6, ZC3H7B

Down-regulated or lower (149):
ACSL3 ACSL5 ACTG1 ADAMTS6 ADGRE3 AGER AKAP9 AKR1C1 ALOX12 AMH APBA2 APOA1 ARL1 ARPC3 ASGR1 ATM ATOX1 ATP2C1 ATRX AUH BCL2 BRD4 BSPRY C19orf53 C8orf44
CABIN1 CALM1 CAMK2A CAPN2 CAPZB CASP3 CD40 CD44 CDK2 CHD9 CHST3 CHUK CLCA1 CLIC3 CLINT1 COASY COBLL1 COPB2 COPS5 CR2 CROCC CSNK1G1 CSPG5 CSRNP2 CSRP2
CTTN CYP1A1 CYP2C9 DCTN1 DDR1 DDX19A DENND3 DHODH DICER1 DNAJB5 DNAJC9 DPP6 DTNA EDDM3B EED EFCAB14 EPHA5 EPO F2R FBLN2 FBN1 FER1L4 FGFR2 FHL1 FTCD
FXYD7 FZD7 G6PC2 GAD1 GLRX3 GLT8D1 GMDS GNA11 GRAMD4 GRIN2C GSK3A GUCY1A2 H2AC4 H2AC6 HAUS5 HBQ1 HLA-DRA HMBS HMGCR HNF4A HNRNPF HNRNPH3 HRH3 HS6ST1 ICA1
IGHM IKBKE IL1B KAZN LILRB3 LINC00115 LPGAT1 MAGI1 MBNL2 MICALL1 MMP1 MRPL19 MYBL2 NOSIP NUDT21 NUDT7 OR10J1 PCLAF PCM1 PCNX4 PMVK PPWD1 PRR15L PSMG1 PTPRK
RFX5 RPS6 SHB SLC25A46 SLC2A6 SLF2 SMC4 SMNDC1 SRC TASP1 TNIP1 TPD52L2 TUBB6 UBE3B UBE3C URI1 ZMYM2 ZMYND11 ZNF783 ZNF79 ZNHIT2 ZNHIT6 ZSCAN12 ZSCAN16
